CPD002 MCF7 6H-amlodipine besylate-10.0
Homo sapiens, Enrichr library LINCS L1000 Chem Pert

Set type: genes differentially expressed after treatment with a drug or compound
Resource: https://clue.io/

Up-regulated or higher (28):
ATP5F1D, BATF, CBFA2T2, CD3E, CLTC, COLGALT2, COX7C, CUL9, DCAF11, DSG2, EGF, EPAS1, EPS8L2, G3BP1, GPX3, GUCY1B2, HMOX1, IGHMBP2, ITGA8, KCNQ1, LPAR2, MVB12B, PBX1, PMEPA1, PMS2P5,
TCP11L1, TXNRD1, ZNF148

Down-regulated or lower (44):
- BAD (BCL2 associated agonist of cell death)
- HSPG2 (heparan sulfate proteoglycan 2)
- OR1D2 (olfactory receptor family 1 subfamily D member 2)
- CHMP1B (charged multivesicular body protein 1B)
- GRB10 (growth factor receptor bound protein 10)
- GABRP (gamma-aminobutyric acid type A receptor subunit pi)
- ENSA (endosulfine alpha)
- NTRK2 (neurotrophic receptor tyrosine kinase 2)
- ITGB5 (integrin subunit beta 5)
- CPNE6 (copine 6)
- CEP68 (centrosomal protein 68)
- CASP6 (caspase 6)
- CCHCR1 (coiled-coil alpha-helical rod protein 1)
- LYN (LYN proto-oncogene, Src family tyrosine kinase)
- C2CD2 (C2 calcium dependent domain containing 2)
- DENR (density regulated re-initiation and release factor)
- F11R (F11 receptor)
- ASS1 (argininosuccinate synthase 1)
- ZNF821 (zinc finger protein 821)
- MAPK13 (mitogen-activated protein kinase 13)
- IFNA2 (interferon alpha 2)
- CRB1 (crumbs cell polarity complex component 1)
- AHCYL2 (adenosylhomocysteinase like 2)
- FPR2 (formyl peptide receptor 2)
- ETF1 (eukaryotic translation termination factor 1)
- CTSD (cathepsin D)
- LINC00588 (long independently transcribed non-coding RNA 588)
- ARID1A (AT-rich interaction domain 1A)
- MTCL1 (microtubule crosslinking factor 1)
- AGRN (agrin)
- MIA2 (MIA SH3 domain ER export factor 2)
- HESX1 (HESX homeobox 1)
- SERPINE1 (serpin family E member 1)
- CLTB (clathrin light chain B)
- NRIP1 (nuclear receptor interacting protein 1)
- PIN1 (peptidylprolyl cis/trans isomerase, NIMA-interacting 1)
- DLGAP1 (DLG associated protein 1)
- FH (fumarate hydratase)
- GPATCH8 (G-patch domain containing 8)
- CLU (clusterin)
- ITGB6 (integrin subunit beta 6)
- CENPS (centromere protein S)
- HIF1A (hypoxia inducible factor 1 subunit alpha)
- GDI2 (GDP dissociation inhibitor 2)
